Organism: Homo sapiens
Source: Harmonizome dataset NIBR DRUG-seq U2OS MoA Box Gene Expression Profiles
Set type: drug perturbation
Association: gene-drug perturbation associations by differential expression of gene following drug perturbation
Measurement: gene expression by RNA-seq

Increased expression (9):
RPS3, APRT, RHOG, ARHGEF39, CCNI, PRR11, RPS7, CIAO2B, IRGM

Decreased expression (3):
OTUD3, CCDC167, DHRS2

Gene set: AD-51-ZE47_0.1uM
Dose=0.1uM, Sulpiride, Dopamine D2 Antagonists;Carbonic Anhydrase Type VII Inhibitors targeting CA7, CA12, DRD2 (Novartis, 5355)
Link: https://pubchem.ncbi.nlm.nih.gov/compound/5355
